Gene list: BRD-K51751936_Alfadolone acetate_HCC515_24.0_h_10.0_um
Species: Homo sapiens
Database: Harmonizome dataset LINCS L1000 CMAP Signatures of Differentially Expressed Genes for Small Molecules
Set type: small molecule perturbation
Association: gene-small molecule associations by differential expression of gene following small molecule perturbation
Measurement: gene expression by L1000 assay

Increased expression (26):
- DUSP10 (dual specificity phosphatase 10)
- IGLJ3 (immunoglobulin lambda joining 3)
- MT1E (metallothionein 1E)
- NETO2 (neuropilin and tolloid like 2)
- EPCAM (epithelial cell adhesion molecule)
- TGFBR2 (transforming growth factor beta receptor 2)
- IGFBP4 (insulin like growth factor binding protein 4)
- EPS8 (EGFR pathway substrate 8, signaling adaptor)
- FYB1 (FYN binding protein 1)
- PTGES (prostaglandin E synthase)
- IKZF1 (IKAROS family zinc finger 1)
- TGM2 (transglutaminase 2)
- MT2A (metallothionein 2A)
- FUCA1 (alpha-L-fucosidase 1)
- 1060P11.3
- CCL18 (C-C motif chemokine ligand 18)
- TACSTD2 (tumor associated calcium signal transducer 2)
- MT1X (metallothionein 1X)
- MT1H (metallothionein 1H)
- LTF (lactotransferrin)
- MYH11 (myosin heavy chain 11)
- TXNIP (thioredoxin interacting protein)
- MT1HL1 (metallothionein 1H like 1)
- FOLR1 (folate receptor alpha)
- SPTBN1 (spectrin beta, non-erythrocytic 1)
- F2RL1 (F2R like trypsin receptor 1)

Decreased expression (56):
RTN2, MFAP2, TPBG, SCGB1D2, SNX7, TUBB2B, SULF1, GAL, TNNT1, CA2, KLHL41, COL3A1, PCK1, EEF1A2, CPE, SEPTIN10, HBB, PBX3, PLA2G4A, SUPV3L1, TTN, ASPN, CXCL10, TENT4A, GSTM3,
SLN, CREB1, THBS2, LUM, IL32, FHL1, MB, SELENOP, C14orf132, ALAS1, THY1, ALB, KRT23, CRABP1, KIF1A, ALOX5AP, FABP4, CD40, ACKR3, CAP2, DENND1B, NEB, BEX1, ARPP19, SST,
TNNC1, GJA1, APBB2, MMP2, DPYSL3, VPS72
